# 17beta-estradiol_mouse_uterus_GSE38800_ligand:125

Organism: Mus musculus
Source: Enrichr library Ligand Perturbations from GEO
Set type: genes differentially expressed after treatment with a ligand
Resource: http://www.ncbi.nlm.nih.gov/geo/

Up-regulated or higher (399):
Rab5if, 2310022B05Rik, 2510039O18Rik, 3000002C10Rik, 4833439L19Rik, Ackr3, Actg1, Actr10, Actr3, Adamts1, Adamts4, Adh1, Aebp1, Ahsa1, Akirin1, Akt1, Alas1, Aldh1a2, Aldoa, Alyref, Amd2, Ankrd46, Anp32b, Aqp5, Arc,
Arhgef17, Arpc1b, Atf3, Atf4, Atf5, Atp1a1, Atp5f1b, Atp5mc3, Atp5mk, Atxn2l, Bag5, Bcar1, Bcat1, Bccip, Blnk, Brd2, Bst2, Btg2, C1qbp, C3, Cacybp, Calm2, Caskin2, Cc2d1a, Ccdc85b,
Ccdc86, Ccn1, Cct2, Cct7, Cd34, Cd81, Cdc42ep1, Cdr2l, Cebpb, Cebpd, Chchd1, Chchd2, Chsy1, Ckap4, Ckb, Cldn7, Clic1, Cluh, Cnbp, Cnn1, Cnn2, Col6a4, Col8a2, Cox5a, Cox6a1,
Creld2, Crispld2, Csnk1a1, Csnk1d, Csrp1, Ctps1, Ctsb, Cxxc5, Cycs, Cyp2s1, D430019H16Rik, D630039A03Rik, Dab2ip, Dctn6, Ddit4, Ddx17, Ddx5, Ddx54, Dennd2a, Dio3, Dnajb1, Dnajb11, Dnttip2, Dok7, Dusp6,
Dynll1, E2f6, Efnb1, Egr1, Eif1, Eif2s2, Eif3g, Eif3j1, Eif3l, Eif4a1, Eif4h, Erdr1x, Erh, Errfi1, Ets2, Eva1a, Ezr, F3, Fbl, Fbln2, Fbxo31, Fermt2, Fhl2, Fkbp11, Fkbp4,
Fos, Foxo6, Fpgs, Gadd45a, Gadd45g, Gas6, Gdf1, Gdf15, Zfp469, Gps1, Gpx1, Gpx4, Greb1, Gsn, H2ax, H3f3a, Hagh, Hba-a1, Hba-a2, Hbb-bt, Herpud1, Hey1, Hint1, Hmga1, Hmgb1-rs17,
Hnrnpa3, Hnrnpab, Hnrnpf, Hnrnph1, Hnrnpk, Hnrnpm, Hnrnpu, Hsd17b11, Hsp90aa1, Hsp90ab1, Hsp90b1, Hspa5, Hspa8, Hspb8, Hspd1, Hsph1, Htra1, Htra3, Hyal2, Id1, Ier2, Ier3, Ier3ip1, Ier5, Il11ra1,
Inhbb, Isyna1, Itgb5, Jdp2, Jph2, Junb, Jund, Kcns3, Kif5b, Klf2, Klf4, Klk1b5, Krt85, Lamb1, Lamtor3, Lars2, Ldha, Lgals1, Limd1, Litaf, Lmna, Lrrc58, Lsr, Ltbr, Luc7l3,
Lzts2, Mad2l1, Mad2l2, Maff, Magoh, Map1lc3b, Map2k1, Map7d1, Mapkapk2, Mapre1, Mat2a, Mcl1, Mdh2, Med10, Midn, Mknk2, Mnt, Morf4l2, Mrfap1, Mrpl20, Mrpl43, Msrb1, Mt2, Mtch1, Myh9,
Myl12b, Myl6, N4bp3, Ncor2, Ndufb2, Nectin1, Nfe2l1, Nfil3, Nfkbia, Ngdn, Ngfr, Nhp2, Nifk, Nip7, Nme2, Nop2, Nop56, Nop58, Nr4a1, Nrip1, Nrp2, Nrtn, Nt5dc3, Nucleolin, Nxph3,
Oaf, Oaz1, Odc1, Ogn, P4ha2, Pacsin3, Padi1, Palld, Pakap, Pcbp1, Pcna, Pcp4l1, Pdgfrb, Pdrg1, Pdxk, Perp, Pgam1, Pgf, Phc2, Phf10, Phlda1, Pigt, Pim3, Plac8, Plac9,
Plekhg3, Plet1, Plk2, Pno1, Pnp, Polr2e, Polr2l, Polr2m, Ppan, Pparg, Ppid, Ppp1cc, Ppp1r14a, Ppp2r2c, Ppp2r2d, Pptc7, Prelid3b, Prpf38a, Prrx2, Psma2, Psma5, Psmb4, Psmd3, Ptges, Ptma,
Ptpn1, Purb, Ralb, Raly, Ramp3, Ran, Rasd1, Rasl2-9, Rbbp7, Rbmxl1, Rcn1, Rheb, Rhoc, Rhou, Rpl15, Rps27l, Sar1a, Saraf, Sarnp, Sbds, Scd2, Sec61g, Sem1, Serpinh1, Sertad1,
Setd2, Sf3a3, Sfpq, Sh3pxd2a, Slc12a4, Slc16a1, Slc25a5, Slc35b1, Slc39a7, Slc7a5, Smdt1, Snrk, Snx5, Socs1, Socs3, Sphk1, Srf, Srgn, Srm, Srp19, Srrm2, Srsf2, Ss18, Stat3, Stat5a,
Sumo1, Swi5, Tagln, Tbc1d10b, Tesk1, Tex2, Timm10, Timp3, Tiparp, Tlnrd1, Tm4sf1, Tmcc3, Tmed9, Tmem200a, Tmsb4x, Tnfrsf12a, Tnfrsf1a, Tns1, Tpm4, Tppp3, Tra2a, Trim47, Tsen54, Tuba1c, Tubb2a,
Tubb6, Twist2, Txndc17, Txnrd1, Ubb, Ubc, Ube2e1, Ube2s, Ubtf, Unc45a, Uqcrfs1, Uqcrh, Utp3, Vapa, Vegfa, Vps37b, Wdr1, Wfs1, Whrn, Wnt4, Wwc2, Zbtb35, Zfpm1, Zyx

Down-regulated or lower (201):
Cfap90, Spmip4, Rab7b, Abhd4, Acbd4, Adnp2, Amer1, Anpep, Antkmt, Apcdd1, Apoe, Aqp1, Arhgef25, BC048679, Bok, Btg1, Grcc10, Casp2, Cavin2, Cbr3, Ccdc80, Cd72, Cd83, Cdca4, Cfd,
Chac2, Chchd10, Cirbp, Clasrp, Clca1, Cldn5, Cnppd1, Col1a2, Cox7a2l, Crybg3, Ctdsp2, Ctsl, Cttnbp2, D10Bwg1070e, Dbp, Dcn, Dusp26, Dynlt1b, Echdc2, Eci2, Eef1a1, Eef1d, Eeig2, Ehmt2, Eif3h,
Fam171a2, Fance, Fau, Fbxo32, Fhl1, Fth1, Fxyd4, Fxyd6, Fzd1, Gabarapl1, Galnt15, Gas5, Gm13777, Gm6548, Gm6607, Gng11, Grb7, Gstm1, Gstm3, H2az2, Haus4, Hdac5, Hic1, Hoxa10, Hoxa11,
Ifitm1, Ifitm3, Ifngr1, Inmt, Irf6, Kank3, Kcnj8, Krt18, Krtap4-6, Ldhb, Lpar6, Lrig3, Lrrc17, Lum, Marcks, Meis2, Mgp, Mical1, Mmp11, Mmp14, Mmrn2, mt-Co2, Myh11, Ndufb11, Nelfb,
Nenf, Nisch, Nod1, Nr2f2, Nudt11, Pagr1a, Pbxip1, Pcmtd1, Penk, Gpi1, Plekho1, Plekhs1, Plin2, Ppib, Prxl2a, Ptgr3, Rabac1, Rack1, Rarres2, Rdm1, Rgma, Rgs2, Rpl11, Rpl12, Rpl13,
Rpl13a, Rpl17, Rpl18, Rpl18a, Rpl19, Rpl22, Rpl23, Rpl23a, Rpl26, Rpl28, Rpl3, Rpl30, Rpl32, Rpl34, Rpl35, Rpl36, Rpl36a, Rpl37a, Rpl38, Rpl41, Rpl5, Rpl6, Rpl7, Rpl7a, Rpl8,
Rpl9, Rplp1, Rplp2, Rps10, Rps11, Rps12, Rps14, Rps16, Rps17, Rps18, Rps19, Rps20, Rps21, Rps23, Rps24, Rps27, Rps28, Rps29, Rps3, Rps3a1, Rps4x, Rps5, Rps6, Rps7, Rps8,
Rps9, Rpsa, Scx, Selenbp1, Selenbp2, Selenop, Sesn1, Slc25a11, Slc39a4, Snhg18, Sox4, Sparcl1, Sprr2a1, Sqstm1, Tgfbi, Tgif2, Thra, Tmem140, Tspan4, Txnip, Uba52, Ubald2, Wfdc2, Zfc3h1, Zfp503,
Zfyve21

Study: GSE38800
